Gene set: GSE103068 5 V 4 VOLASERTIB HUMAN
Species: Homo sapiens
Database: Enrichr library RummaGEO DrugPerturbations 2025
Study: GSE103068
Set type: genes differentially expressed after treatment with a drug or compound
Resource: https://rummageo.com/

Up-regulated or higher (1150):
AACS AASDH ABAT ABCB9 ABCC2 ABCD3 ABHD3 ABHD4 ACAA1 ACACB ACAD11 ACAD8 ACADSB ACAP2 ACER2 ACOX1 ACSF2 ACVR2A ACYP2 ADAT1 ADCK5 ADCY4 ADI1 ADIPOR2 ADPRM
AFDN AFF4 AGAP5 AGFG2 AGO3 AHCYL2 AK6 AKAP17A AKAP8L ALDH6A1 ALDH8A1 ALDOC AMACR AMFR AMIGO3 ANGEL2 ANKH ANKHD1-EIF4EBP3 ANKRA2 ANKRD10 ANKRD12 ANKRD13A ANKRD46 ANKRD49 ANKRD50
ANKZF1 ANLN AP3B2 AP3S2 APLF APLP2 APOLD1 APPBP2 AQR ARFGAP3 ARHGAP26 ARHGEF12 ARHGEF7 ARID2 ARID3B ARIH1 ARK2N ARL13B ARL6IP1 ARL6IP6 ARMC1 ARRDC4 ARSD ASAH1 ASAP1
ASB16 ASIC3 ASL ASMTL ASPM ATAD2 ATAD5 ATF7IP ATG2A ATOSA ATP10D ATP11B ATP1B1 ATP2A2 ATP2B1 ATP6V1A ATP6V1B2 AZIN2 B3GNT2 B4GALT4 BAIAP2 BBS7 BCAP29 BCL11B BCL2L11
BCLAF1 BCO2 BCORL1 BICDL1 BIRC2 BLOC1S2 BMP2K BMPR2 BNIP3L BOD1L1 BRCA2 BRD2 BRD8 BRIP1 BSDC1 BSN BTAF1 BTG2 C10orf143 C18orf32 C19orf18 C21orf58 C21orf91 C2CD3 C2orf92
C5 C6orf120 C6orf62 C6orf89 CACFD1 CADPS CALM1 CALR CAMK1D CAPN5 CAPRIN2 CARD8 CASP9 CASTOR2 CATSPERG CBFA2T2 CCDC134 CCDC146 CCNE2 CCNL1 CCNL2 CCNYL1 CCS CCSER2 CCT6B
CD19 CD226 CD46 CDADC1 CDC6 CDC73 CDCA2 CDCA5 CDK5R2 CDKL5 CDKN2B CELSR2 CEMIP2 CENPN CEP104 CEP164 CEP192 CEP290 CEP295 CEP350 CEP63 CERS6 CERT1 CFAP70 CFP
CGGBP1 CHCHD7 CHD8 CHTF8 CIC CIRBP CKAP2 CKAP2L CLASP1 CLCN3 CLCN5 CLIP3 CLSPN CLYBL CMTM6 CNNM4 CNOT4 COG2 COLQ COQ10A CPEB4 CPLANE1 CPNE3 CPT2 CREBRF
CRISPLD2 CRK CROT CRY1 CRY2 CRYBG3 CRYGS CSMD3 CSNK1G1 CSRNP2 CTNNB1 CTR9 CTSB CTSK CTSO CYB5D2 CYB5R1 CYP20A1 CYRIA CYTH2 DAAM1 DAG1 DCBLD2 DCUN1D2 DDX5
DDX52 DELE1 DESI2 DGAT1 DGKE DGKQ DHDDS DHRS12 DHX29 DIPK1B DISP3 DLG5 DLGAP5 DMPK DMTF1 DMXL1 DNAH1 DNAJB1 DNAJB13 DNAJB14 DNAJB2 DNAJB4 DNAJC3 DNHD1 DNM2
DNM3 DOK4 DOP1A DOP1B DPYD DPYSL3 DRP2 DSCAM DSE DUSP12 DUSP18 DUSP6 DYNC1H1 DYNLL1 DYNLL2 DYNLT1 ECE1 EEIG1 EFCAB8 EFNA4 EFR3B EGFL7 EGR1 EHD4 EIF1
EIF4EBP2 EIF4G2 EIF5A2 ELAC1 ELL2 ELMO2 EML4 ENDOD1 ENTPD4 EPG5 EPHB3 EPHX1 ERC1 ERCC6 ERO1B ERRFI1 ERV3-1 ESAM ESCO2 ESRRB ETS1 ETV5 EVI5L EXOC8 F11R
FAHD2B FAM120AOS FAM120B FAM13B FAM149B1 FAM161B FAM177A1 FAM219A FAM222A FAM234A FAM53C FAM76A FAM76B FAM91A1 FANCM FARP2 FBH1 FBN1 FBXL3 FBXO10 FBXO33 FBXO38 FCER2 FCHSD1 FGD6
FGFR1 FGFR1OP2 FGFR3 FHIP1B FICD FIGNL1 FLCN FLNB FOS FOSB FPGT-TNNI3K FRYL FTL FYN FYRD1 FZD5 FZD7 GABRR2 GADD45B GAK GALNT10 GARRE1 GBA2 GCC1 GCLC
GFPT2 GGNBP2 GINS4 GLCCI1 GLCE GLG1 GLS2 GNG7 GNPTAB GOLGA8M GOLGB1 GON4L GP1BA GPAM GPATCH2L GPHRB GPR137B GPRASP2 GPS2 GPSM2 GRHL1 GSK3B GSKIP GSTCD GTF2B
GTF3C1 GVQW3 GXYLT1 H1-0 H1-2 H2AC6 H2BC12 H2BC21 H3-3B H6PD HACD2 HAUS3 HEATR5A HECTD1 HECTD4 HELQ HELZ2 HERC1 HERC4 HERPUD2 HEXD HEXIM1 HIF1AN HLA-DPA1 HLA-DRA
HLA-E HMCES HOXA9 HP1BP3 HPS5 HSDL1 HSPA1A HSPA1B HSPA2 HSPA5 HSPA8 HYCC1 HYCC2 IBA57 IDS IER2 IER5 IFFO2 IFI30 IFI6 IFT172 IGF2R IL10RA IL11RA IL6ST
ILRUN IMPA1 IMPDH2 INPP5F INTS7 IPO13 IPO7 IQCN IRF7 IRF9 ITGAV ITIH4 ITPR1 ITSN1 IZUMO4 JAK1 JMJD7-PLA2G4B JUP KANK2 KAT6A KATNIP KCNC3 KCTD21 KCTD5 KDM3A
KDM4B KDM5A KIAA0232 KIAA0319L KIAA0513 KIAA1191 KIAA1671 KIDINS220 KIF14 KIF18A KIF1B KIF20B KIF3A KIF4A KIF5B KIFBP KLC1 KLHL12 KLHL15 KLHL2 KLHL20 KLHL24 KLHL28 KLHL7 KMT2C
KNL1 KRABD5 KRCC1 LAMP2 LAPTM5 LBHD1 LCOR LEMD3 LEPROT LFNG LMBR1L LMBRD2 LMO4 LMO7 LMTK2 LNPK LNX2 LONP1 LPCAT3 LPP LRCH3 LRCH4 LRIF1 LRRC37A3 LRRC39
LRRFIP2 LUZP1 LYRM9 LZTS1 LZTS3 MADD MAFG MAN1A1 MAN1A2 MAN2A1 MAN2B2 MANBA MAP1LC3B MAP2K1 MAP3K2 MAPK8 MAPK8IP2 MAPK8IP3 MAPKBP1 MAPRE2 MARK3 MAST2 MASTL MBD1 MBD4
MC1R MCL1 MCM8 MCOLN1 MED13 MED15 MED19 MED23 MEGF9 MEPCE METAP1 METAP2 METTL25B MFAP3 MFSD11 MGAM MGAM2 MGAT4A MIA3 MICALL2 MINPP1 MKNK2 MKRN2 MMGT1 MMP24
MNMIP1 MON2 MORC3 MOSPD1 MPHOSPH9 MPV17L2 MRNIP MSX2 MT1E MT1G MT1X MT2A MTMR10 MTMR3 MUC20 MVP MXD1 MXD4 MYBL1 MYH15 MYO5A MYO9B MYORG NADSYN1 NAGK
NANS NBEAL1 NBPF1 NBPF20 NCEH1 NCOA1 NCOA3 NDEL1 NDST2 NDUFV3 NEDD1 NEK1 NEK9 NEU3 NFAT5 NFE2L1 NFKB2 NGFR NIBAN1 NIPBL NIT1 NKD1 NLGN2 NLK NLRP4
NMNAT1 NMT2 NPC1 NPHP3 NPIPB2 NPL NQO2 NRBP1 NRBP2 NRF1 NRIP3 NSG2 NUFIP2 NUSAP1 NUTM2D NXF1 OAT OCEL1 ODF2 OGA OGDH OR5K2 ORMDL1 OS9 OSBPL7
OSGIN1 OSTM1 OTUD3 OTUD7B OVGP1 PACRGL PAIP2B PAPSS2 PAQR3 PAQR6 PARP4 PBX4 PCBP3 PCDHB12 PCNX4 PCP4L1 PCYOX1 PCYOX1L PCYT1A PDCD6IP PDE1B PDLIM5 PDLIM7 PDPK1 PDPR
PEAK1 PELI1 PGBD1 PGM2L1 PGM3 PHETA1 PHF20L1 PHGDH PHLPP2 PHTF1 PI4KA PIAS1 PIK3C2A PIK3R1 PIKFYVE PILRB PITHD1 PITPNA PITRM1 PKN2 PLAGL1 PLCD3 PLCG2 PLD2 PLD3
PLEKHB2 PLEKHH2 PLEKHM1 PLEKHM3 PLEKHO2 PLK2 PLXNA3 PNPLA2 PNPLA8 PNRC2 PODXL POLE POLG2 POLGARF POLH POLK POLR2A POLR3GL POPDC2 PPFIA1 PPM1B PPM1K PPM1L PPP1R12A PPP1R13B
PPP1R15A PPP1R15B PPP2CB PPP6R3 PRDM2 PREPL PRKAA1 PRKAG1 PRKCA PRKD2 PRPF39 PSEN1 PTAR1 PTER PTGES2 PTPN1 PYGB QSOX1 RAB11FIP1 RAB23 RAB2B RAB30 RAB33B RAB3GAP1 RAB5B
RAB8B RABGAP1 RABGEF1 RAD17 RAD54B RALGAPA1 RANBP10 RANBP2 RAP2A RAP2B RAPGEF2 RAPGEFL1 RAPSN RB1CC1 RBBP5 RBBP6 RBM15 RBM5 RC3H1 RC3H2 RCBTB2 RCOR1 RECK RECQL RETSAT
RGS2 RHBDD2 RHOB RIC1 RICTOR RIMS3 RINT1 RIPK1 RLF RMI1 RND1 RNF111 RNF138 RNF19A RNF19B RNF38 RNF6 RNGTT ROCK2 RPS6KA2 RSAD2 RSPH3 RSPRY1 RSRC2 RSRP1
RTL10 RTL5 RTN3 RXYLT1 RYBP S100A1 S100A13 SAMD8 SAP130 SARAF SATB1 SAXO4 SBSN SCFD1 SCG5 SCPEP1 SCRT1 SCYL2 SCYL3 SDCBP SEC24B SECISBP2L SEL1L SEMA4F SEMA6C
SENP2 SENP5 SEPSECS SEPTIN4 SERINC1 SERINC5 SERPINB1 SERPINB9 SERPINF1 SERPINI1 SERTAD1 SESN1 SESN2 SESN3 SFTPA2 SFXN5 SGK1 SGTB SIK2 SIKE1 SIN3B SIRAL1 SIRT1 SIRT3 SKIL
SKP1 SLC12A1 SLC12A2 SLC15A2 SLC20A2 SLC25A44 SLC26A2 SLC26A4 SLC26A7 SLC2A13 SLC30A1 SLC30A3 SLC30A6 SLC35A5 SLC35F5 SLC38A1 SLC38A3 SLC4A4 SLC4A8 SLC6A13 SLC6A4 SLC6A8 SLC8B1 SLC9A1 SLC9A4
SLF1 SLF2 SLFN5 SLU7 SMAD4 SMC5 SMC6 SMCHD1 SMG1 SMIM14 SMIM29 SMPD1 SMPD3 SMTN SNAP29 SNORC SNPH SNX1 SNX19 SNX29 SNX5 SOCS3 SOCS4 SORBS1 SOS1
SOS2 SOX13 SP8 SPAG9 SPATA31F1 SPG7 SPICE1 SPINK9 SPPL2A SPRING1 SPTAN1 SPTBN2 SPTLC1 SQSTM1 SRGAP2 SRSF6 SRXN1 SS18 STAG3 STARD9 STAT2 STAT3 STAU2 STIL STIM2
STK17A STK24 STK38L STK40 STOX1 STRIP2 STRN STX12 STX3 STX5 STXBP1 STXBP3 SUCO SUFU SUGP1 SUN1 SUOX SYCP2 SYNJ1 SYNM SYNRG SYP SYTL2 SYVN1 SZT2
TACC1 TAF12 TAF2 TAF9 TAOK1 TARS3 TAX1BP3 TBC1D16 TBC1D20 TBC1D23 TBC1D7 TBC1D8 TBCCD1 TBCK TBX19 TCAF1 TCAIM TCF25 TECPR2 TENT4B TENT5C TESK2 TFCP2L1 THAP6 THAP9
THRAP3 THUMPD1 TIGAR TIGD3 TINF2 TIPARP TKTL1 TLN2 TM7SF2 TMBIM6 TMEM128 TMEM170A TMEM175 TMEM184B TMEM184C TMEM187 TMEM245 TMEM47 TMEM50B TMEM74 TMEM81 TMEM9B TMTC3 TNFAIP1 TNFSF9
TNKS TNKS2 TNRC6B TOB1 TOM1L2 TOR1AIP2 TOR1B TP53INP1 TPH1 TPPP TPR TPRN TRA2A TRA2B TRAF6 TRAFD1 TRAK2 TRAM2 TRAPPC10 TRAPPC11 TRAPPC14 TRAPPC6B TRIM23 TRIM3 TRIM33
TRIM36 TRIM4 TRIM62 TRIM66 TROAP TRPC5OS TRPV1 TSC1 TSC22D2 TSC22D3 TSGA10 TSPYL2 TTBK2 TTC14 TTC21B TTC31 TTL TTLL11 TTPAL TUBB3 TUBB4B TUFT1 TULP3 TWSG1 TXK
TXNIP TYW1B UBE2D1 UBE2H UBE4A UBR3 UBR4 UBXN7 UGT8 UHMK1 ULK1 UNC119 UNC5CL USB1 USO1 USP38 USP47 USP49 USP8 USP9X VAMP1 VASN VCL VCP VCPIP1
VDAC2 VMAC VPS13B VPS37A VPS39 VPS53 VPS8 VRK3 VSIG2 VWA5A WASHC4 WBP1 WDCP WDR11 WDR19 WDR26 WDR27 WDR31 WDR37 WDR44 WDR47 WDR7 WDR91 WNK1 WRN
WSB1 XPC XPNPEP3 XPR1 YIPF5 YPEL1 YTHDF3 ZBED6 ZBTB41 ZBTB43 ZC3H10 ZC3H13 ZC3HAV1 ZCCHC14 ZCCHC17 ZCCHC24 ZDHHC7 ZER1 ZFP3 ZFP36 ZFYVE1 ZFYVE16 ZKSCAN1 ZKSCAN2 ZKSCAN5
ZMAT1 ZMYM1 ZNF10 ZNF100 ZNF117 ZNF160 ZNF211 ZNF23 ZNF24 ZNF251 ZNF253 ZNF280C ZNF322 ZNF333 ZNF397 ZNF429 ZNF431 ZNF445 ZNF451 ZNF461 ZNF506 ZNF510 ZNF517 ZNF530 ZNF596
ZNF654 ZNF680 ZNF684 ZNF697 ZNF699 ZNF701 ZNF703 ZNF707 ZNF714 ZNF721 ZNF738 ZNF75D ZNF761 ZNF773 ZNF800 ZNF814 ZNF846 ZNF888 ZNF91 ZRANB1 ZSCAN32 ZSWIM6 ZSWIM8 ZUP1 ZYG11B

Down-regulated or lower (1274):
AARS1 ABCB10 ABCE1 ABCF2 ACAA2 ACAP1 ACOD1 ACOT11 ACP3 ACSL5 ACSM3 ACTRT3 ACVR2B ADAP1 ADCY7 ADD2 ADGRA2 ADGRE5 ADGRG5 ADM5 ADNP ADORA2B ADSL ADSS2 AGAP3
AGPAT5 AGRN AGTRAP AHSA1 AIFM1 AK2 AKAP1 AKAP8 AKNA AKT1S1 ALDH18A1 ALDH1B1 ALG3 ALKBH2 ALKBH8 ALYREF AMDHD2 AMER1 AMPD2 AMY1C ANAPC13 ANKLE1 ANKRD13B ANKRD22 ANKRD27
ANKRD55 ANP32A ANP32B ANP32E ANTXR2 ANXA1 AP1S1 AP1S3 APBB1IP APEX1 APOBR ARAP1 ARHGAP25 ARHGAP27 ARHGAP30 ARHGAP4 ARHGAP45 ARHGAP9 ARHGEF1 ARHGEF10 ARHGEF17 ARHGEF39 ARHGEF40 ARL6IP5 ARMC6
ARMH1 ARRB1 ARRB2 ASB2 ASIC1 ASPHD1 ASPNAT ASXL1 ATAD3A ATAD3B ATG13 ATIC ATL3 ATN1 ATP10A ATP2B4 AUP1 B3GNT5 B3GNT7 B3GNT8 B4GALT2 B4GALT5 B4GAT1 BATF BCAT1
BCCIP BCL11A BCL2 BCL2L1 BCL7A BDH1 BEND3 BEX2 BHLHE40 BIN2 BLVRA BMAL2 BMF BOP1 BRIX1 BTK BTN2A2 BTN3A1 BTN3A2 BTN3A3 BYSL C11orf21 C15orf61 C19orf44 C1orf162
C1orf35 C2CD2 C9orf78 CABLES1 CACNA2D3 CACNA2D4 CAMKK1 CAPN15 CARD6 CARD9 CARM1 CARNMT1 CBFA2T3 CBX6 CCDC106 CCDC125 CCDC191 CCDC78 CCDC86 CCDC88C CCM2 CCN3 CCND2 CCR1 CCR2
CD180 CD1D CD244 CD276 CD300A CD300C CD300LF CD302 CD320 CD36 CD70 CD72 CD84 CDC25A CDC42EP3 CDCA7 CDCA7L CDK20 CDK2AP1 CDK4 CDK6 CEBPG CENPB CENPV CENPX
CEP41 CES1 CFAP298 CGREF1 CHD3 CHD7 CHLSN CHML CHST11 CIBAR1 CIDEB CIITA CISD3 CLASP1 CLCF1 CLCN4 CLEC12A CLIC1 CLMB CLN3 CLNS1A CLPP CLTCL1 CLUH CMTM3
CNDP2 CNIH4 CNPY3 COA4 COA6 COA7 COL24A1 COL27A1 COL9A3 COLGALT1 COLGALT2 COMMD3-BMI1 COMTD1 COQ8A CPNE7 CPT1A CRACR2A CRYBG1 CSF1R CSK CSNK1E CSPG4 CTBP2 CTDNEP1 CTDSP1
CTPS2 CTSG CUL1 CUTA CUTC CXCR2 CXCR3 CXCR4 CXXC5 CYB561 CYB5D1 CYBC1 CYP51A1 CYSLTR1 CYTH4 CYTIP DBN1 DBNDD2 DCAF16 DCAF4 DCTD DCTPP1 DCUN1D5 DDN DDX39A
DDX51 DDX54 DDX56 DEAF1 DEF6 DENND2D DENND3 DEPDC5 DERL3 DFFA DGKZ DHCR24 DHCR7 DHODH DHRS9 DHX33 DHX34 DHX37 DIPK1C DIRAS1 DIXDC1 DKC1 DLX1 DNAAF5 DNAJC19
DNAJC2 DNAJC5 DNMT3A DOK2 DOK3 DPAGT1 DPEP3 DPH2 DPP7 DPYSL2 DTX4 DTYMK DUSP3 DVL1 E2F2 ECPAS EEF1AKMT4 EIF2S2 EIF3B EIF4EBP1 ELAC2 ELAVL1 ELOVL6 EMB EMG1
ENG ENTR1 ENTREP3 EPHA1 ERLIN2 ERP29 ETF1 ETS2 EXOSC4 EXOSC5 EXOSC7 F2RL3 FABP5 FADS2 FAIM FAM216A FAM32A FAM53B FAM78A FARSA FASN FBL FBXL19 FBXO4 FBXO41
FBXO6 FCGR1A FCGR2A FCHO1 FCHSD2 FCSK FDFT1 FDPS FERMT3 FES FGD3 FGL2 FGR FKBP4 FLOT2 FMC1-LUC7L2 FMNL1 FN1 FOSL1 FOSL2 FOXJ3 FOXK2 FRY FTSJ1 FTSJ3
FUT4 FUT7 FUZ FXN FZD2 GAB2 GADD45GIP1 GALP GAPT GAR1 GART GAS6 GASK1B GATA2 GATD3 GEMIN8 GGCT GGT5 GHDC GIGYF1 GINS1 GMPS GNA15 GNB1L GNL1
GNL3 GOLGA8Q GOT2 GPANK1 GPATCH4 GPD2 GPR132 GPR183 GPR35 GPR85 GPRC5C GPSM1 GPSM3 GPT2 GRAMD4 GRK2 GRK6 GRWD1 GSAP GSE1 GSPT1 GTF3C6 GYPC HACD3 HAGHL
HAL HCK HDAC2 HDAC7 HDDC2 HDGF HDHD5 HEATR3 HEBP2 HHIPL1 HIVEP3 HM13 HNMT HNRNPA2B1 HNRNPA3 HNRNPD HNRNPDL HNRNPH3 HNRNPM HNRNPR HOMER3 HOOK2 HOXC11 HPDL HPS4
HRAS HRH2 HSBP1L1 HSH2D HSPA6 HSPE1 HTRA2 HVCN1 ICAM2 IFNGR2 IFRD2 IGF2BP1 IGFBP2 IGFBP4 IGLL1 IKBKE IKZF1 IKZF4 IL15RA IL16 IL17RA IL1RN IL27RA IL2RA IL6R
IL7R IMP4 INAVA INHBA INO80D INO80E INPPL1 INSIG1 INTS13 IPO8 IQGAP2 IRAG2 IRAK1 IRAK3 IRF2BP2 IRF5 IRF8 IRX3 ITGA4 ITGA7 ITGAL ITPKB ITPR3 JADE1 JADE2
JAML JMJD4 JMJD6 JPT2 JTB KANK1 KAT2A KBTBD11 KCNA3 KCNAB2 KCNE5 KCNH4 KCNK10 KCNK17 KCNK5 KCNN4 KCTD15 KDM6B KIAA0930 KIF17 KIF21B KIRREL2 KLF16 KPNB1 KRABD3
KYNU L3MBTL3 LAIR1 LAMP5 LARP1 LARS1 LCP2 LDHA LDLR LDLRAD4 LGALS12 LGALS9 LILRA1 LILRA2 LILRB4 LIMD1 LIMD2 LMNB1 LMO2 LOC102724560 LONRF1 LPAR1 LPCAT1 LPCAT4 LPGAT1
LRFN1 LRFN4 LRG1 LRIG3 LRP3 LRP5 LRRC34 LRRC41 LRRC45 LRRC59 LRRC8D LSM11 LSM12 LSM2 LSM7 LTBR LTK LUC7L2 LYAR LYL1 LYZ LZTR1 LZTS2 MACROH2A1 MACROH2A2
MAGEF1 MAGOHB MAP3K10 MAP3K5 MAP4K1 MAPK12 MAPKAPK3 MARCHF9 MARS1 MARVELD1 MATK MAZ MCAT MCM3 MCM4 MCM6 MCM7 MCRIP2 MDFIC MED22 MEF2D MEIOB MEN1 MEST METTL21A
METTL5 MEX3A MFNG MFSD1 MGLL MGST1 MGST2 MICAL1 MIF4GD MIIP MILR1 MIX23 MLC1 MLKL MLLT10 MLLT6 MLST8 MMAB MMACHC MMP14 MNDA MOB3A MOGAT3 MORF4L1 MPEG1
MPLKIP MPO MPZ MPZL1 MPZL3 MRAS MRE11 MRM1 MRPL12 MRPL15 MRPL17 MRPL19 MRPL20 MRPL24 MRPL3 MRPL30 MRPL33 MRPL36 MRPL4 MRPS15 MRPS16 MRPS24 MRPS26 MRPS34 MRPS5
MRPS7 MRTO4 MS4A3 MS4A4A MS4A6A MS4A7 MSANTD3 MSMO1 MTA1 MTA2 MTA3 MTDH MTFP1 MTMR1 MTMR11 MTMR2 MTSS2 MUS81 MUSK MVB12A MVB12B MXI1 MYADM MYBBP1A MYC
MYL6B MYO1G MYO7A NAIP NANOS3 NAT10 NAT14 NAV3 NBEAL2 NCBP2AS2 NCF2 NCF4 NCOA3 NCS1 NDST1 NDUFAF3 NEK6 NEUROG3 NFAM1 NFATC2 NFE2 NFIX NIFK NIP7 NIPAL2
NKG7 NLE1 NLN NLRC3 NLRC5 NME1 NME4 NMRAL1 NOD2 NOL10 NOL12 NOL4L NOL6 NOP14 NOP16 NOP2 NOTUM NPDC1 NR1D1 NR2C2AP NR2F6 NREP NRROS NSMAF NT5C
NTHL1 NTMT1 NTPCR NUAK1 NUDT5 NUP62 NUP88 NXT1 OAF OBSL1 OFD1 OGFR OTUD4 OTULINL P2RX1 P2RX5 P2RY2 P2RY6 P2RY8 PA2G4 PABPN1 PACSIN3 PAICS PALD1 PALM2AKAP2
PALS2 PAQR7 PARP10 PARVG PATZ1 PBX2 PCBP1 PDCD2 PDCD2L PDCD4 PDCL3 PDE4A PDGFC PDLIM2 PECAM1 PES1 PEX5 PFAS PFDN2 PFKP PGAP2 PGAP4 PGP PHACTR3 PHB2
PHF19 PHF2 PHF23 PIGB PIK3AP1 PIK3CG PIK3R5 PKIB PKMYT1 PKN3 PLA2R1 PLAC8 PLCB2 PLCXD1 PLD6 PLEK PLEKHA2 PLEKHG3 PLEKHO1 PLOD3 PLPPR3 PLXNB1 PLXND1 PM20D2 PMM2
PNKD PNO1 PODXL2 POLR1B POLR1G POLR3D POLR3G POLR3H POLRMT POU2F2 PPAN-P2RY11 PPARGC1B PPFIA3 PPIF PPM1G PPP1R14B PPP1R18 PPP1R27 PPP1R9B PPRC1 PRDM1 PRDM10 PRDM8 PREB PRELID2
PRG2 PRKACB PRKCD PRLR PRMT1 PRMT3 PRMT5 PRR33 PRR5 PRR5L PRR7 PRTN3 PSMB5 PSMB8 PSMG1 PSMG3 PSMG4 PSPC1 PSTPIP1 PSTPIP2 PTAFR PTDSS2 PTGER2 PTGER4 PTGFRN
PTGIR PTK2B PTP4A3 PTPN22 PTPN6 PTPN7 PTPRA PTPRE PTRH2 PUM3 PUS1 PUS7 PWWP2B PWWP3A PXK PXMP2 PYCARD PYCR1 PYCR3 PYDC1 PYGL QTGAL RAB24 RAB27A RAB29
RAB33A RAB34 RAB37 RAB3D RAB7B RABEPK RAD51 RAD51D RAI1 RANBP1 RANGAP1 RANGRF RARA RASA4 RASAL3 RASGRP2 RASSF1 RASSF2 RASSF3 RASSF4 RBFA RBM12 RBMS1 RBMX RBMXL1
RCAN1 RCC1 RCC2 RCN1 RCSD1 RELL2 REPIN1 REXO4 RFC3 RFLNB RFNG RGL2 RGS14 RGS18 RGS19 RHBDD3 RHOG RHOH RHOU RILPL2 RIN1 RIN3 RNASE12 RNASE2 RNASE6
RNASEH1 RNASEH2B RNASET2 RNF125 RNF167 RNF175 RNF44 RNF7 RNPEPL1 RPF2 RPIA RPL7L1 RPS6KA4 RPUSD3 RRP12 RRP1B RRP7A RRP9 RRS1 RTKN RTN4R RUNX2 RXFP1 RXRA SACK1G
SACK1H SAMD1 SAMD10 SAMD13 SASH3 SCARB1 SCD SCIMP SCLY SCMH1 SCO2 SDF2L1 SEL1L3 SELPLG SEMA4C SEMA4D SENP3 SENP6 SEPHS1 SEPSECS SEPTIN8 SERBP1 SERF1A SERPINB2 SERPINB8
SERPINH1 SET SETD5 SF3A3 SF3B3 SFMBT1 SFMBT2 SFXN3 SFXN4 SH3BP1 SH3BP2 SH3TC1 SHLD2 SIGLEC12 SIGLEC6 SINHCAF SIRPA SIRPB1 SLAMF8 SLC12A7 SLC15A4 SLC17A9 SLC19A1 SLC1A3 SLC1A5
SLC22A15 SLC22A16 SLC22A5 SLC25A13 SLC25A15 SLC25A19 SLC25A22 SLC25A29 SLC25A32 SLC25A43 SLC27A2 SLC27A5 SLC28A3 SLC29A1 SLC2A3 SLC2A4RG SLC2A5 SLC33A2 SLC35B2 SLC35B4 SLC38A1 SLC38A5 SLC39A1 SLC39A3 SLC3A2
SLC43A1 SLC43A3 SLC45A3 SLC5A6 SLC75A1 SLC7A1 SLC7A5 SLC7A6 SLC7A8 SLCO4A1 SLITRK4 SMAD6 SMARCD2 SMIM11 SMIM3 SMIM30 SMIM44 SMKR1 SMYD5 SNAI3 SNAPC5 SNRNP35 SNRPD2 SNU13 SNUPN
SNX10 SNX20 SORD SOX12 SOX4 SPART SPECC1 SPG21 SPHK2 SPI1 SPINT1 SPINT2 SPNS1 SPNS3 SPON2 SPTLC2 SQLE SRMS SRPRB SRRD SRSF1 SRSF3 SRSF7 SRSF8 SRSF9
SSBP4 SSRP1 ST14 ST3GAL1 ST3GAL3 ST3GAL4 ST6GAL1 ST8SIA4 STAT6 STBD1 STEAP3 STING1 STOML2 STT3A STX10 SULT1B1 SURF6 SUSD1 SUSD3 SVIL SYK SYNCRIP SYNE3 SYNGAP1 SYNGR1
SYNGR3 SYPL1 SYTL1 TACR1 TAGAP TBKBP1 TBL1X TBL1XR1 TBX6 TCF7L1 TCF7L2 TCOF1 TDP1 TDRD7 TENT5A TERT TES TET3 TEX10 TFAP4 TFEB TFEC TFR2 TGIF2 TGM5
THAP4 THBD THBS4 THEM6 THRA TIGD5 TIMCC TIMM10 TIMM13 TIMM23 TIMM44 TIPIN TLCD3A TLE5 TLR1 TLR2 TLR4 TM7SF3 TMC6 TMC8 TMED10 TMEM102 TMEM109 TMEM121 TMEM121B
TMEM126A TMEM144 TMEM161A TMEM183A TMEM229B TMEM233 TMEM268 TMEM97 TMPO TMT1A TMT1B TMTC4 TMUB1 TNFAIP3 TNFRSF10A TNFRSF14 TNFRSF1A TNFSF13 TNFSF14 TNPO2 TNS1 TNS3 TOE1 TOMM34 TOMM40
TOP1MT TPM4 TRABD TRAF3 TRAF3IP3 TRERF1 TRIB1 TRIB3 TRIM14 TRIM16 TRIM22 TRIM6-TRIM34 TRIM65 TRIP6 TRMT61A TRMU TRPM2 TRPV2 TRUB2 TSEN2 TSEN54 TSFM TSLIG3C TSNARE1 TSPAN32
TSPOAP1 TSR1 TTC27 TTC7A TTLL12 TTYH2 TUBA8 TWNK TXN2 TXNDC15 TYSND1 U2AF2 UBALD1 UBE2E3 UBE2J1 UBE2M UBE2Z UBL4A UBTF UBXN8 UCHL5 UCK2 UHRF1 UIMC1 UNC13D
UNC93B1 UNG UNK UQCC3 URI1 USF2 USP3 USP36 USP48 UTP18 VAMP8 VARS1 VARS2 VAV3 VENTX VILL VOPP1 VSIR WDFY1 WDR3 WDR4 WDR41 WDR74 WDR77 WDR81
WIPF1 WNT10B WNT6 WSB2 WT1 WWC1 XAF1 XBP1 XPO5 XPOT YARS1 YDJC YIPF2 ZBED3 ZBTB12 ZBTB2 ZBTB33 ZBTB4 ZBTB47 ZBTB7B ZC3H12D ZDHHC9 ZFP36L2 ZHX2 ZMYM3
ZMYND11 ZMYND8 ZNF114 ZNF121 ZNF248 ZNF316 ZNF32 ZNF337 ZNF37A ZNF395 ZNF438 ZNF511 ZNF512B ZNF532 ZNF556 ZNF584 ZNF586 ZNF593 ZNF639 ZNF692 ZNF706 ZNF783 ZNF787 ZNRF1
